Organism: Homo sapiens
Source: Enrichr library LINCS L1000 Chem Pert
Set type: genes differentially expressed after treatment with a drug or compound
Resource: https://clue.io/

Up-regulated or higher (77):
- ARHGDIA (Rho GDP dissociation inhibitor alpha)
- ATP2C1 (ATPase secretory pathway Ca2+ transporting 1)
- C11ORF48
- C5 (complement C5)
- CAPN10 (calpain 10)
- CBLL1 (Cbl proto-oncogene like 1)
- CENPC (centromere protein C)
- COQ8A (coenzyme Q8A)
- CYP2W1 (cytochrome P450 family 2 subfamily W member 1)
- DICER1 (dicer 1, ribonuclease III)
- DLGAP2 (DLG associated protein 2)
- DYNC1LI2 (dynein cytoplasmic 1 light intermediate chain 2)
- EDA (ectodysplasin A)
- EML3 (EMAP like 3)
- ERG (ETS transcription factor ERG)
- ERLIN1 (ER lipid raft associated 1)
- FLNA (filamin A)
- G6PC2 (glucose-6-phosphatase catalytic subunit 2)
- GAPDH (glyceraldehyde-3-phosphate dehydrogenase)
- GDI2 (GDP dissociation inhibitor 2)
- HADHA (hydroxyacyl-CoA dehydrogenase trifunctional multienzyme complex subunit alpha)
- HIGD2A (HIG1 hypoxia inducible domain family member 2A)
- HNF4A (hepatocyte nuclear factor 4 alpha)
- HSP90B1 (heat shock protein 90 beta family member 1)
- HSPH1 (heat shock protein family H (Hsp110) member 1)
- IDH2 (isocitrate dehydrogenase (NADP(+)) 2)
- IGHM (immunoglobulin heavy constant mu)
- LHX1 (LIM homeobox 1)
- LMF2 (lipase maturation factor 2)
- LOXL1 (lysyl oxidase like 1)
- MELK (maternal embryonic leucine zipper kinase)
- MNAT1 (MNAT1 component of CDK activating kinase)
- MPC2 (mitochondrial pyruvate carrier 2)
- NPEPL1 (aminopeptidase like 1)
- NPHS1 (NPHS1 adhesion molecule, nephrin)
- NQO2 (N-ribosyldihydronicotinamide:quinone dehydrogenase 2)
- NUDT7 (nudix hydrolase 7)
- OGG1 (8-oxoguanine DNA glycosylase)
- OLFML2B (olfactomedin like 2B)
- PATZ1 (POZ/BTB and AT hook containing zinc finger 1)
- PHGDH (phosphoglycerate dehydrogenase)
- PKLR (pyruvate kinase L/R)
- PKP3 (plakophilin 3)
- PLPBP (pyridoxal phosphate binding protein)
- PLSCR2 (phospholipid scramblase 2)
- PLXNB1 (plexin B1)
- PODXL (podocalyxin like)
- POLG2 (DNA polymerase gamma 2, accessory subunit)
- PPP1R14B (protein phosphatase 1 regulatory inhibitor subunit 14B)
- PRX (periaxin)
- PSORS1C2 (psoriasis susceptibility 1 candidate 2)
- PTK2B (protein tyrosine kinase 2 beta)
- REEP4 (receptor accessory protein 4)
- RFPL2 (ret finger protein like 2)
- RFX1 (regulatory factor X1)
- RIMS2 (regulating synaptic membrane exocytosis 2)
- RITA1 (RBPJ interacting and tubulin associated 1)
- RNH1 (ribonuclease/angiogenin inhibitor 1)
- RPA1 (replication protein A1)
- RPL31 (ribosomal protein L31)
- RREB1 (ras responsive element binding protein 1)
- RRP1B (ribosomal RNA processing 1B)
- SERPINB13 (serpin family B member 13)
- SLC29A1 (solute carrier family 29 member 1 (Augustine blood group))
- SLC30A10 (solute carrier family 30 member 10)
- SLC38A6 (solute carrier family 38 member 6)
- SLC38A7 (solute carrier family 38 member 7)
- SLCO5A1 (solute carrier organic anion transporter family member 5A1)
- SOD2 (superoxide dismutase 2)
- SOX11 (SRY-box transcription factor 11)
- SPINK2 (serine peptidase inhibitor Kazal type 2)
- SPPL2B (signal peptide peptidase like 2B)
- SRC (SRC proto-oncogene, non-receptor tyrosine kinase)
- STIMATE (STIM activating enhancer)
- VEGFA (vascular endothelial growth factor A)
- ZNF473 (zinc finger protein 473)
- ZNF586 (zinc finger protein 586)

Down-regulated or lower (65):
FAM153A EIF2B3 CHMP6 CACNB2 GP2 SESN1 AQP1 C2 AURKA LAMP5 CHRNG XBP1 AMDHD2 HNRNPAB ATP2C1 RAB3GAP2 FAM149B1 COPS3 ZNF83 DRAM1 ALPL C10orf95 DICER1 CDK5RAP3 KNOP1
ZNF821 IL4R NRAS DNPH1 CDC40 AKR1B1 BAHCC1 GTSE1 DPY19L2P2 TANC2 HDAC6 TCERG1 DCT DDIT4 BCLAF1 FKBP1A BHLHE40 SH3BP5 ATP2B1 ARRB2 CTRL BDH2 EGFR CARMIL1 JPT2
CD7 ADAP2 DNAL4 CLDN7 GTF3C2 LMX1B MTCL1 AMACR HLA-DMA HEMK1 CD84 NALF2 NALF1 ALX3 BCAT1

Set: CPC014 A549 6H-BRD-K91701654-10.0
